Organism: Mus musculus
Source: Enrichr library Aging Perturbations from GEO
Set type: genes differentially expressed between older and younger samples
Resource: http://www.ncbi.nlm.nih.gov/geo/

Up-regulated or higher (297):
1810009A15Rik, Aatk, Abca4, Abhd14a, Abhd16a, Abhd8, Acaa1a, Acadm, Ache, Aco2, Adarb1, Adipor1, Agpat3, Ahcyl1, Aldoa, Aldoc, Alpl, Amd2, Amy1, Anp32a, Anp32e, Ap1b1, Ap2a2, Aplp2, Apoe,
App, Arl3, Arl6, Arxes2, Atf4, Atp11a, Atp5mj, Atp6v0b, Atp6v0c, Atp6v0e2, Atp6v1a, Atp6v1b2, Atp6v1e1, Bin1, Bsg, Ca14, Ca2, Cacna2d3, Cacnb2, Cadps, Calb2, Calm1, Camk2b, Camsap1, Ccndbp1,
Cd59a, Cdk2ap2, Cdr2, Cerk, Chchd10, Chgb, Cited2, Clk1, Clmb, Clptm1, Cltc, Clu, Cnga1, Cog6, Cpe, Cpt1a, Crlf3, Crx, Cryaa, Cryba1, Crybb2, Crygs, Cst3, Ctsb, Ctsd,
Ctsf, Cyc1, Dbndd2, Dctn1, Ddit4, Dlg4, Dmtn, Dnajb2, Dnm1, Drd4, Dynlt1a, Rho, Eef1a2, Egr1, Eif4a2, Eno1b, Eno2, Entpd4, Epb41, Fam3c, Flcn, Fryl, Fth1, Gaa, Gabarapl1,
Gad1, Gapdh, Gas6, Gdi1, Glul, GM19558, Gm3724, Gnat1, Gnat2, Gnaz, Gnb3, Gnb5, Gng3, Gpi1, Grina, Gsg1, Gsk3a, Gstp1, Guca1a, Guk1, H1f2, H2bc4, Hacd3, Hba-a1, Hcfc1r1,
Hif1a, Hk2, Hmgn1, Hpcal1, Hprt1, Hsp90aa1, Hspa1a, Hspa1b, Ier3, Impdh1, Itm2b, Itm2c, Itpk1, Kcnb1, Kcnma1, Laptm4b, Ldha, Llgl2, Ly6c1, Macf1, Mdh2, Mef2d, Mfge8, Mlf2, Mt1,
Mt3, Psap, Mylk, Napa, Ncdn, Ndfip1, Ndrg3, Ndrg4, Ndufa5, Ndufs2, Ndufv1, Necap1, Nomo1, Nptn, Nr1d2, Nsf, Oaz1-ps, Opn1mw, Opn1sw, Ormdl3, Pacsin1, Pcbp2, Pcp2, Pcp4, Pcsk1n,
Pdc, Pde6a, Pde6b, Pde6d, Pde6g, Pfkl, Pfkp, Pgam1, Pgk1, Pitpnm1, Pkm, Plekhb2, Plk3, Pmm1, Ppa1, Ppef2, Ppp2r2b, Ppp2r5c, Ppp3r1, Pptc7, Prdx5, Prepl, Prkab1, Prkar1a, Prkar1b,
Prnp, Prom1, Prph2, Psd, Ptgds, Ptp4a3, Ptprn, Pura, Rab28, Rabac1, Rap1gap, Rap1gds1, Rcan3, Rcvrn, Reep6, Retreg2, Rgs8, Rhot1, Rlbp1, Rmdn3, Rnasek, Rnf11, Rnf14, Rnf167, Rnf181,
Sag, Rogdi, Rom1, Rps6ka2, Rrp1b, Rs1, Rsrp1, Rtn3, Rtn4, Saraf, Scamp1, Scg2, Selenot, Septin4, Serinc3, Serpini1, Sgk1, Slc22a17, Slc23a2, Slc25a25, Slc25a4, Slc32a1, Slc4a3, Slc6a6, Slc6a9,
Smpd1, Snap25, Snap91, Sncb, Snx3, Spock2, Spop, Add1, Srsf5, Stard10, Stx3, Stxbp1, Syt1, Tax1bp1, Tbc1d24, Me1, Tef, Thy1, Tmx1, Tnfaip3, Tnfsf12, Tnpo1, Tpi1, Tpp1, Trafd1,
Tspan7, Tspyl4, Tulp1, Ubb, Ubc, Ubl3, Unc119, Uqcrc1, Uqcrh, Uqcrq, Usp2, Usp33, Vamp2, Vbp1, Vsnl1, Vtn, Wbp2, Wdtc1, Ybx3, Zfp385a, Zfp960, Zwint

Down-regulated or lower (303):
Crmp1, Tdg, Plp2, Rack1, Csrp2, Ppdpf, Mxd3, Trim28, Rpl27a-ps4, Bud31, Stmn1, Apex1, Atp5if1, Sem1, Gm7367, Sox4, Stmp1, Rad21, Tmem176b, Znrd2, Dkk3, Hmgb3, Top2a, Cdk2ap1, Coro1c,
Rpl34, Rpl10a, H2az2, Rps5, Cdca8, Fbl, Cirbp, Fasn, Usp1, Ptma, Gnb2, Rpl23a, Rpl8, Sec13, Dpysl4, Ascl1, Erdr1x, Tmsb10, Ddr1, Mycl, Hes5, Ran, Csnk1g2, Rps27rt, H1f10,
Fabp7, Armc10, Scd2, Ppp4c, Ldb1, Nicol1, Cd99, Ptms, Vps72, Gnai2, Gstm5, Ccnd1, Rps3a1, Idi1, Rps16-ps2, Cdk4, Ctnnd2, Smarcc1, Idh2, Hes6, Siah1a, Pcna, Eif3l, Kdelr1, Eif4a3,
Tubb3, Hsp90ab1, Dcx, Ewsr1, Ftl1-ps2, Ezh2, Rps23, Rps26, Rpl37, Nras, Gm11353, H2ax, H2az1, Psat1, Impdh2, Psma2, Top1, Uhrf1, Nt5dc2, Nucleolin, Ddah2, Ptprs, Ddx39b, Crym, Pgls,
Llgl1, Dnmt1, Rax, Ube2s, Pafah1b3, Alyref, Arhgef7, Numa1, Snrpd2, Snrpg, Serpinh1, Rpl13, Arl2bp, Tspan9, Mapre1, Hes1, Nsa2, Smc4, Tuba1c, Mcm5, Tubb3-ps1, Fscn1, Ctnnb1, Psmb2, Banf1,
Rpl7, Lmnb1, Rps27a, Psmb3, H2ac6, Prc1, Mapt, Cd1d2, Ckb, Tuba1a, Jund, Pabpc1, Sfr1, Rtn1, Ssna1, U2af1, Nav2, Racgap1, Tpm4, Igf2bp2, Ankrd10, Btg2, Ptov1, Cxxc5, Rcc2,
Cd24a, Prdx1, Tpt1, Rac1, Npc2, Rpl5, Npm1, Ssrp1, Rps3, Hnrnpm, Polr2f, Notch1, Arhgdia, Morf4l2, Sec61b, Cdh2, Rps28, Elob, Pnrc2, Kif22, Txn1, Ppp1r14b, H1f0, Cks2, Snrpe,
Arf4, Gm11847, Actb, Marcksl1, Crabp1, Rps15a, Rpl41, Hint1, Ckap2, Hdgf, Sox2, Rps2, Rpl7a, Mcm3, Rpl6, Cdc20, Brk1, Cmtm7, Tmpo, Rplp0, Atp5f1e, Mcm7, Marcks, Cks1b, Sec61g,
Rps11, Tmsb4x, Ctbp1, Nudt4, Dnajc9, Ppia, Lsm14b, Midn, Tmod3, Ranbp1, Dll1, Eef1a1, Ruvbl2, Dtx1, Rpl10, Rpl19, Rps6, Tmem223, Basp1, Snx4, Sox11, Ccna2, Pfn2, Neurod4, Mdk,
Myl12a, Zbtb12, Rbm3, Mcm2, Anapc5, Jpt1, Hnrnpd, Rpl36, Tagln2, Ccnb2, Dbi, Ube2r2, Clic1, Rps19, Marchf6, Dynll1, Cdk1, Gas1, Cfl1, Tubb5, Tuba1b, Sqle, Actg1, Psma4, Pold2,
Ppib, U2af2, Lrrc59, Cbfb, Eif3g, Clic4, Prdx4, Mab21l2, Rps7, Rps10, Igfbp2, Eif3k, Rpl18, Sema4d, Gng5, Gnai3, Dscaml1, Ctps1, Psma6, Srsf2, Btf3, Srsf9, Mfap2, Adh5, Nnat,
H19, Maged1, Nono, Myb, Rnd2, Gldc, Snrpa, Anp32b, Chd4, Cnn3, Nrep, D430019H16Rik, Selenoh, Hmgn2-ps1, Rpl28, Slc2a1, Ctdsp2, Hk1, Csnk1e, Mbd3, Erh, Rps18-ps6, H3f3b, Pax6, 6430706D22Rik,
Rpl27a, Nop10, Tubb2a

Set: Mouse retina 2 days vs 60 days GDS2936 aging:253
Study: GDS2936
